Organism: Homo sapiens
Source: Enrichr library LINCS L1000 Chem Pert Consensus Sigs
Set type: genes differentially expressed after treatment with a drug or compound
Resource: https://maayanlab.cloud/sigcom-lincs/#/Download

Up-regulated or higher (245):
A2M, ABCC4, ACOT9, ACOX1, ACSL5, ADH6, ADIRF, ADK, AK4, ALCAM, ALDH5A1, ALDH6A1, AMACR, ANGPT1, ANXA1, APBB2, APOA1, APOC2, APOM, AQP1, AQP3, AQP4, AQP9, ARG1, ARHGAP15,
ARHGEF6, ATP6V1D, BAALC, BAG2, BATF3, BAZ1A, BICD1, BTG3, C4BPA, CAB39, CANT1, CAPG, CCL18, CCL5, CCNB2, CCNE2, CD2, CD200, CD52, CD58, CD59, CD8A, CD9, CD99, CDH2,
CDO1, CGRRF1, CH25H, CHCHD7, CHEK2, CHI3L1, CLIC5, CNN3, COX7A2, CPQ, CSRP1, CSRP2, CST7, CYB5A, CYP4B1, DCXR, DDAH2, DHCR24, DIO1, DKK1, DLGAP5, DMAC2L, DOK5, DYNLRB1, DYNLT1,
EAPP, EFNB2, EGR3, EIF4E2, EMX2, ENC1, ENPP4, ERGIC2, ETNPPL, FABP1, FABP7, FAM107A, FERMT2, FGB, FGG, FGL1, FMO4, FNTA, FOLR1, FZD5, G3BP1, GGH, GLUD1, GLUL, GNG5,
GPM6B, GPSM2, GPX7, GSTO1, GZMB, HAS2, HAT1, HDAC1, HMMR, HNMT, HOPX, HP, HPGD, HSD11B1, HSD17B6, HTATIP2, ID4, IFI27, IFI6, IFT25, IGFBP1, IGFBP2, IGFBP4, IKZF1, KIFAP3,
KRAS, KRT1, KRT19, LAMP3, LBH, LEPR, LPL, LSM5, LY75, MAL, MAMLD1, MAP2K6, MARCKSL1, MCTS1, MDK, MFHAS1, MLF1, MMP9, MRPS16, MSMB, MT1E, MT1F, MT1G, MT1H, MT1HL1,
MT1M, MT1X, MYBL1, NDUFA3, NFATC3, NIT2, NPY, NT5E, PAH, PBK, PCK1, PCOLCE2, PCP4, PECR, PHLDA1, PIGP, PIPOX, PKIA, PLGRKT, PLP1, PLPP3, PNKP, POLR2G, PPARG, PPP2R3C,
PRF1, PRKCQ, PRKD3, PRR5L, PSMA6, PSMD10, PTX3, RAB33A, RAMP1, RASGRP1, RCN2, RGCC, RNASE6, RPP40, RPS27L, RPS4Y1, RUVBL1, S100A10, S100B, SAMSN1, SATB2, SCML1, SCRG1, SDC2, SEC61G,
SELENBP1, SERPIND1, SERPINE2, SERPINI1, SFN, SFTPA2, SFTPC, SKAP1, SKAP2, SKP1, SLA, SLC15A2, SLC27A2, SLC39A8, SLC4A4, SLIT1, SNRPG, SORD, SPTSSA, SRGN, SRPX2, STEAP1, TACSTD2, TBXA2R, TFPI,
TFPT, TGFBR3, TGIF1, TIMP4, TMEM100, TMEM14A, TMEM14B, TMSB15A, TOX, TSC22D1, TSPYL5, UBE2E3, UBL5, UGT2B28, UGT2B4, VBP1, ZBTB10, ZBTB16, ZNF226, ZNF423

Down-regulated or lower (248):
TMPRSS3, CA12, TGFB1, PRR11, NXN, VNN1, CTSA, KRT7, JCHAIN, FRY, ATP8B1, ADCY9, DNAJA3, REG1A, CD36, CALD1, AHNAK, GBP2, MCTP1, AKR1C3, RBM34, GNA11, ARNT2, FIS1, PLXNB2,
POSTN, NOTCH1, MLLT3, GRIA2, TBC1D9, TYMP, MET, TPD52, FBXW12, TPM2, FBN1, KANK1, OXA1L, OLFM4, HOXB2, LIPG, DIXDC1, ZNF160, PAK1, CDC34, CADPS2, SGK1, KAZN, INSR, STK38,
GULP1, RFX5, SEMA3C, REEP1, BSG, PTCH1, IGFBP6, MEIS2, STK10, MYBPC2, ITGB1BP1, DGKZ, EXT1, YTHDC2, SDC1, CITED1, ARMCX1, TKT, SFRP1, SLC6A8, SLC25A6, NME3, MMP2, SEL1L3, MAP7,
EEF2, RNF128, CIZ1, ABCC1, PI3, ZFAND5, TFPI2, SNCA, HIP1R, P4HTM, FAM120A, NBEAL2, ECPAS, CEACAM5, RXRA, AP1S2, KCNS3, ALDH1A1, PIP, MAP3K5, SIRPA, PHACTR2, BASP1, STAB1, ASAP2,
RAP1GAP2, RANBP2, GAA, AKR1B1, AP3D1, IKBKE, ANXA13, CDS1, PSMD2, AXL, DST, NVL, RUNX1T1, PIP5K1B, ABCA1, CHAC1, RTN2, TM9SF3, PEG10, ASPN, EIF3A, LONP1, PBX3, TRIM16, DACH1,
TNFAIP2, TLN1, TFF1, P3H2, NPIPA1, P4HB, SUSD4, TIMM13, MFSD1, BLNK, PGD, SH3TC1, IL6ST, OSBPL10, CILP, LGALS2, CITED2, ACSL1, HSPA6, VLDLR, ADGRL1, FAP, RGS5, PLK2, GOLGA4,
KMT2A, PRPF4, TCF4, SRRM2, HMOX1, NR2F2, PLAC8, TIMM22, METRN, ASNS, GASK1B, SCGB2A1, TLE2, SEC14L1, KIAA0930, HMG20B, SPOCK1, PDGFD, TNFRSF17, SLC2A5, HK2, GOLGA8A, TNFSF10, GCNT3, MYOF,
MYLK, RIN2, NOTCH2NLA, SLC39A6, HOOK2, SEC16A, TCN1, DEPTOR, HOXB6, ABHD17A, INPP4B, NID2, EIF5, PLXNC1, PLCB4, MTCL1, PIEZO1, CD55, GSDME, TRIB3, ABLIM1, TSPO, ZNF91, VDAC1, SLC7A5,
PPP1R15A, LIMA1, PYCARD, IARS2, TPCN1, AKR1B10, CCR2, FBLN1, PFKM, PLPP2, TMC5, MAP2K2, ZC3H12A, COL10A1, CDC25B, RERE, GRK5, SFRP4, HOMER3, CUX1, SORBS2, IGF2R, GABRE, DUSP1, POU2AF1,
PLAAT3, TACC2, NUPR1, JAM3, SHC1, HAUS2, GALNT14, SCGB2A2, MFAP5, E2F2, JAG1, FBN2, ACADVL, CCP110, FAM13A, SCGB1D2, TLE5, NPTX2, ANK3, PDZK1IP1, PAEP, PKD2, EEF1A2

Set: Itopride
